# DOT1L DELETION MOUSE GSE25911 CREEDSID GENE 454

Organism: Mus musculus
Source: Enrichr library TF Perturbations Followed by Expression
Set type: genes differentially expressed after knockdown, knockout, mutation or overexpression of the named gene
Resource: http://www.ncbi.nlm.nih.gov/geo/

Up-regulated or higher (252):
Acp3, Actb, Actg1, Actr3, Adrm1, Ahnak, Alcam, Aldh2, Alox5ap, Anapc13, Anp32b, Anxa1, Anxa2, Anxa3, Aprt, Arhgap11a, Arhgdib, Arpc2, Arpc3, Arrb2, Asah1, Asnsd1, Atf1, Atp5f1b, Atp5mc3,
Atp5pb, Atp6ap2, Atp6v1d, Atxn1l, B4galt6, Bhlhe40, Bnip3l, C3, C5ar1, Calm1, Camp, Ccdc125, Ccng1, Cd177, Cd24a, Cd300lf, Cd52, Cdc123, Cdkn1a, Ceacam1, Cep19, Chkb, Cited2, Ckap4, Clint1,
Clta, Cnn2, Cox7a2, Cpa6, Csf2ra, Cst3, Cstb, Scp2, Ctse, Ctss, Ctsz, Cyb5r4, Cybb, Cytip, Dbi, Dctn6, Ddx39a, Dhx15, Dmxl2, Dstn, Edf1, Eif3g, Elane, Elovl5, Eno1,
Etfa, F13a1, Fads1, Fbxl14, Fcgr2b, Fcgr4, Flna, Frrs1, Gdi2, Gfi1, GGTA1P, Gmnn, Gpx1, Gpx3, Gyg1, H1f0, H2bc13, H2bc4, H3f3b, Hexb, Hmgb2, Hsd11b1, Hsp90b1, Idh1, Ifitm2,
Ifitm3, Igfbp4, Igsf6, Il1r2, Il36g, Inhba, Itgb2, Itm2b, Jdp2, Klf6, Kpna2, Lamp1, Lamtor2, Lbr, Lcn2, Ldlr, Lgals3, Lilrb4a, Lipg, Lrg1, Lrrfip2, Ltf, M6pr, Mcemp1, Mcl1,
Megf9, Mgst2, Mmp8, Morc3, Mpeg1, Mpo, Mreg, Ms4a3, Msrb1, MT2A, Psap, Mtus1, Mxd1, Mxi1, Myl12b, Myl6, Ncf1, Ncf4, Ndufb3, Ndufv3, Npepps, Nrep, Nudt3, Nudt4, Olfm4,
P4hb, Pcbd2, Pdcd6, Pfn1, Pgd, Pgk1, Pglyrp1, Pigq, Pin4, Pkm, Plac8, Plin2, Plp2, Ccn3, Pnp, Pram1, Prdx5, Prdx6, Prickle3, Prom1, Cap1, Prtn3, Psmd14, Psmd5, Ptgs1,
Ptma, Ptpn1, Pxylp1, Pygl, Rap1b, Rasl11b, Rflnb, Rhob, Rhou, Rogdi, Rpia, Rpl13, Rpl23a, Rpl24, Rpl3, Rpl7, Rpl7a, Rps26, Rrm2, S100a10, S100a11, S100a4, S100a6, S100a8, S100a9,
S1pr4, Sem1, Serp1, Sh3bgrl3, Sirpa, Slc2a3, Slc40a1, Slc43a2, Slc71a2, Snhg3, Snrpe, Sorl1, Spint1, Sptssa, Srp19, Srp9, Stard4, Sun2, Surf6, Tab2, Tbc1d8, Tfrc, Tgfbi, Tgm2, Thbs1,
Timm23, Tipin, Tkt, Tma7, Tmbim6, Tmed2, Tmem154, Tmem40, Tmsb4x, Tnfaip2, Tnfaip8, Tnfrsf1b, Tnfsf13, Lcp1, Trappc2l, Trappc6b, Tuba4a, Upf3a, Uqcc5, Uqcrh, Utp3, Vamp8, Vasp, Vdac2, Vim,
Ypel5, Ywhah

Down-regulated or lower (250):
Ifitm1, Tmed9, Bptf, Fkbp3, Eya1, Eef2k, Gstp1, Cdk6, Gbp7, Snx2, Dcun1d1, Tuba1b, Rps29, Tcp1, Rpl36, Ikzf2, Zcrb1, Noc2l, Dnajc10, Nnt, Shmt2, Ptges3, Mrpl18, Repin1, Vapa,
Zbtb18, Gpatch4, Sell, Ndufc1, Eef1akmt2, Kcnq1ot1, Fam111a, Pnn, Eny2, Ccar1, Mars1, Gbp3, Elavl2, Myef2, Phgdh, Hectd1, Trim59, Hif1a, Six1, Skap2, Prelid3b, Cdkn2c, Frg1, Deptor, Etfb,
Ndufa13, Fabp4, Pim1, Ak2, Ivns1abp, Vps33b, Snord104, Klhl5, Dctpp1, Il17ra, Bcl2, Rsl24d1, Lratd2, Nutf2, Rpl11, Calm2, N4bp2, Ndufa5, Elp2, Mrpl12, Nop56, Fen1, Ifi209, Fnta, Gng12,
Parp9, Mycn, Gdpd3, Eif3e, Commd1, Ccz1, Mbnl1, Runx2, Psat1, Ints5, Cd93, Man2a2, Muc13, Fip1l1, Mgat5, Wsb1, Akap13, Vcp, Slpi, Cetn3, Hoxa3, Fus, Xist, Cd53, Ube2a,
Hmgb1, Hsph1, Bex3, Zbtb38, Rbmxl1, Ppid, Sephs2, Gng10, Rps12, Ndufb7, Hprt1, Psmb8, Hnrnph3, Nktr, Sf3b1, Rpl13a, Rps20, Smim14, Eif3f, Eif3c, H4c3, Mylk, Ppp1r14c, Rpl28, GVINP1,
Hoxa10, Ahcy, St8sia4, Ppp1r10, Tmem109, Ttc13, Hoxa9, Pet100, Vmp1, Morf4l2, Mef2c, Frat2, Malat1, Nop58, Cnih1, Prpf19, Cdk4, Ywhae, Rpn1, Chsy1, Ndufa2, Rpl27a, Hnrnpab, Fhip2b, Psmb9,
Mrpl39, Ssb, Rhoj, Fnbp1l, Leng8, Ccdc59, Golph3l, Ubxn1, Mpnd, Hnrnpa3, Tyw5, Scaf4, Slc44a2, Qdpr, Smg7, Ldlrad3, Rpl26, Slc39a6, Rpsa, Cd33, Drosha, Serpinf1, Nudt16l1, Lman1, Fosl2,
Psmb3, Gatd1, Rplp2, Pqbp1, Hdac2, Hpgd, Rps14, Fut8, Baz2b, Rpl41, Cntd1, Hnrnpu, Myl10, Milr1, Chst13, Usp47, Ero1a, Cgnl1, Rpl35, Tifab, Macroh2a1, Selenow, Hspa2, Zcchc9, Arfip1,
Sdhaf1, Arl6ip4, Atp5pd, Pdcd4, Eef2, Adam17, Ankrd24, Emb, Cmtm7, H2aj, Phkb, Megf8, Neat1, Sec61g, Rnf217, Mettl14, Sgk3, Sfpq, Arid1b, Fabp5, Faf1, Ugdh, Dhdh, Copb2, Sars1,
Vkorc1, Speg, Wdr3, Jmjd1c, Dvl1, Hnrnpa1, Anp32e, Lmo2, Mrpl33, Itga6, Rpl36a, Zfp36, Erbin, Nedd4, Rpl18, Gdpgp1, Set, Nars1, Chd2, Chd9, Fancg, Tax1bp1, Pink1, Furin, Lgals1

Study: GSE25911
